Gene list: BRD-K05846874
Species: Homo sapiens
Database: Harmonizome dataset LINCS L1000 CMAP Chemical Perturbation Consensus Signatures
Set type: small molecule perturbation
Association: gene-small molecule associations by differential expression of gene following small molecule perturbation
Measurement: gene expression by L1000 assay

Increased expression (336):
IL3RA SLC15A2 RPS27 RPS4X RPS13 RPL30 CLDN8 HLX RPL23A RPS23 RPL9 RPS27A RPS18 RPL41 LIPF EDEM3 CLCN1 EIF3F RPS10 RRAGA RNF146 RPS14 NCF4 TLK2 GNG7
ZNF248 CBFA2T3 SIPA1L1 RPL39 TMEM47 CA2 EXD2 RPS29 TSPYL5 KRCC1 PCF11 GKN1 ADRB3 RPL27 LRIG2 ATP4B ADCY8 RAB11FIP1 RASA4 ZNF117 CEBPA RPLP0 RNF19A DNAJC13 TEX11
SMAD5 INSRR ZNF253 ZNF43 H1-6 ZNF107 FAM117A NRAS GRAMD2B RAF1 RALGPS1 ZNF292 CTSG MBTPS1 BSPRY LDAH RPL34 PRUNE1 MARCHF7 TCL1A SIDT1 TASL AKAP17A ZNF556 MR1
DGKI KCNJ5 ROR1 CCNT2 BEND5 TCL6 MAP3K2 RPLP1 RPL37 NIT1 GRWD1 NR3C2 SLC17A5 RPL32 WRN HIPK3 RPL24 TRO VPS26C CSDE1 SF3B4 NUMB IL4R E2F6 PLCXD1
RPL31 MCOLN3 NT5C2 ARHGEF18 METTL25B NUP133 CDC42SE1 GNA13 VEGFC RPS3A CAPN1 FZD7 SLC25A24 SLC1A1 EFHC2 RSBN1 EGFL7 FIP1L1 AHCYL1 BCAS2 CHKA RAD52 MBD5 INSL5 TERF2
ARFIP2 ZNF506 GNPDA1 NPC2 GBE1 CREB1 RPL21 TRAK1 SMAD4 PPP2CB ATP8B4 ARCN1 PIK3R1 ZNF606 ZBED5 GPR183 RTN3 EHF ANKRD46 FAM171A1 BST1 CCL15 ARHGAP12 VAV1 ALX3
CBLIF MGAM MPO APLP1 ERLIN2 EGLN1 PFN2 CCT4 MUC6 RPL37A PSMG1 ACTR2 AZU1 FAM30A ROBO3 CXCL12 PRTN3 NOVA1 ELANE MNMIP1 RBM17 C8orf44 PFKFB2 NLRP3 HOXA1
SELPLG DLG3 TCEA2 KDM5B PPIA DUSP9 SLC23A2 TMEM156 PLOD2 FGFR3 DOP1B CRYAB UBE2E1 ARMCX1 PDP1 MNX1 APBB1IP CD180 ALDH6A1 RPL27A TRMT13 SELL MLX OSBPL11 ITGA2B
SMARCD3 PHLPP1 SLC26A4 CTBS MTREX RPS6KB1 PODXL ATP4A CCL14 SAE1 CST3 INTS3 RBM12B DEPTOR MYNN CAPN7 PLA2G15 RAB27A RAB3GAP1 UST SRF B3GALNT1 MAGI2 PEA15 KLF4
ABCD4 PEX19 ZNF574 ZNF175 PRCP NOTCH2 APLP2 LINC01963 REPS1 SOCS5 NMB RPS19 P4HA1 EIF4EBP2 MAX RPL18 RPS6 RAB2A LY86 FGR GPX7 RPS24 ARL4A PSMB4 ZNF85
KLHL12 HIKESHI CPSF4 GPR162 EBAG9 PTBP3 DEAF1 LOX ZNF197 ACOT11 CIITA RSU1 SLC12A1 JAK2 PTN TBC1D5 OXSR1 CD74 LIG4 MYL7 DBT CD177 ZNF787 C5 STAP2
MED6 SMG8 EAF2 CHST8 PSCA PDIA5 ZNF443 TXNIP OR7E14P PCDHGA10 TBKBP1 HLA-DMA ARMCX4 TRAPPC10 NEDD8 SLC1A3 HK2 ZNF334 MAST3 RPL28 ETFA ALX1 MIR600HG GALNT3 RCOR3
SULT1A2 RPS11 ZNF93 ANKRD13C-DT ANKRD26 CLCA4 HPS4 DSCAM TRIM25 B3GNT2 BTK GLMN CPLANE1 PYY DZANK1 GCNT1 SEC22A ZNF132 C11orf24 CRYGD HDAC6 TDRD1 VAMP4 FIG4 GNAL
LDAF1 PALS1 GAS6 HLA-DOA H2AJ CHCHD2 ESRP1 PPP1CA RPL7A ZNF204P PPP6R3

Decreased expression (314):
WBP4, LGALS13, LIMS1, SPON2, GADD45B, TEX28, GRM7, INO80D, INCENP, GSC2, TMPO, GRM8, LINC00588, SPRY4, GJA5, IZUMO4, GALNT6, NPBWR2, FOLH1B, CHODL, PCDH11X, DCC, GRM4, PRPS1L1, TAS2R13,
KIAA0040, GRK4, BTG4, POLR1D, OR2S2, PACC1, F2RL3, UFM1, S1PR5, CD46, SEC14L3, CENPE, ETV5, GDF10, NKAIN1, ZNF205-AS1, ACVRL1, ORMDL2, PAX7, PCDHA3, CCIN, OCM2, AMHR2, ANGPT4, ATP11A,
ERGIC2, CUTA, RXYLT1, SHOX, GRPR, NEK2, CENPF, ASIC2, LAMC3, TRMU, ETV4, SH3TC2, WBP11, HNRNPR, ZW10, PARN, PGBD5, NDE1, EFNA2, TBC1D29P, REXO2, SYNGR4, SPSB1, KCNJ10, RAI14,
NPPC, SDHA, MGP, H2BC15, CEP112, SAP18, CDK19, SMPD2, PRG4, MOG, CD247, SLC6A20, MSLN, PLA2G6, H2BC14, FN1, DKC1, GALNT2, GNG13, ZAP70, HTATSF1, GNLY, SLC2A4, CCR4, TMEM176B,
MOBP, ALG3, PRR5, NAP1L1, DNAH2, MMP10, PRSS50, ELOVL5, SLC25A42, BFAR, PLCG1, ITGB1BP2, CHRM5, ANGPTL2, F2RL2, NUP85, GTSE1, ITGB1, DCHS1, EMC7, ADAMTS12, RAPGEF4, TSSK2, MMP11, AGBL5,
KCNMB4, GRM5, FETUB, MTRR, SCO2, PLS3, MOS, ARSL, HSD11B1, XPOT, PGAP2, MTUS1, TCF7, SUN1, MRPL22, MDH2, STK25, NDNF, CFAP68, IK, TRPC6, BCL9, CYP2U1, OVOL1, SFTPB,
DCSTAMP, BRD8, PSG1, GSTT1, NR2F2, CEP57, NDUFA2, ICOSLG, ADGB, HNRNPA1, WNT7A, BTN1A1, OR1G1, ISLR, VWA8, TGM2, BRD2, INSL6, ABCB4, SDHAP1, PRORP, TMEM176A, TYW1, OMP, STX18,
CDKL5, ACSL6, ATF6B, PWP1, ASIC1, GSTA3, PLAG1, PANX1, TMBIM4, PMM1, EOLA2-DT, CEP55, ABHD11, WNT11, PSG4, GGCT, SLC12A7, F10, MLN, TNMD, BMP15, PCDHB8, ZC3H7A, MICU2, CHAD,
FRMPD1, ERBB3, HSP90B2P, CDH13, HTR3A, CUL3, METAP1, LPAL2, INTS13, ITGB5, FSHR, STAMBPL1, KIF3A, GYS2, LBX1, EBI3, VDAC2, DUSP14, TBX5, XPO4, POM121L2, SUPT3H, PCCB, SLC7A4, RLBP1,
KISS1, GPRC5A, RNF8, IL13RA2, GOLPH3, ALLC, CIAPIN1, ASCC3, CDKN1B, SPARC, ALG5, RAB11A, SERPINA6, UBE2D2, EFR3A, ASAP1, SLC6A1, AFF2, GFOD1, NALF1, MXD3, MTIF2, PLIN4, CABP5, SCLY,
EDN1, SLC26A2, CYP2B6, CD81, IFT54, HMHB1, REXO4, ANKMY1, CFI, ARHGAP6, EXOSC10, NDUFA9, OR2C1, GSTK1, MC5R, TEX10, MMP27, IFNA14, GTF3A, MLLT1, RPS6KA1, CD3D, IGFBP5, SLC5A4, LINC00667,
MAFF, JAKMIP2, AMPH, JPH2, TM9SF3, HOXC6, NECAB3, KIF23, COL6A3, POLR3E, GPR31, CACNA1F, CARHSP1, PCSK6, EFCC1, TECTA, LATS1, GPR4, PPEF1, PLXND1, IFITM1, SOX18, ETNK2, BUB3, KLK3,
CASZ1, FOXN1, PRDM5, F2R, TREH, EIF3H, SLC4A8, NTNG1, CCDC47, NAT9, HTR1A, PSMF1, TAAR5, ATG9A
